Gene list: K562 ALTRETAMINE 10UM 24H
Species: Homo sapiens
Database: Enrichr library Sciplex Drug Perturbation Signatures 2025
Set type: genes differentially expressed after treatment with a drug or compound
Resource: https://jaspar.elixir.no/

Up-regulated or higher (498):
ABCC1, ABHD2, ABHD5, ACTG1, ADAMTS3, ADAMTS6, ADAR, ADGRB3, AFF1, AFG2A, AGO2, AIG1, AK1, AK4, AK8, ALDH1A1, ALKBH5, ANKLE2, ANKRD28, ANP32A, AP3B1, ARHGAP24, ARHGEF2, ARID1B, ARID3A,
ARID4B, ARMC8, ASCC3, ASH1L, ATG4C, ATP1A4, ATP5F1A, ATP9B, ATPAF1, BACH2, BAZ1A, BCLAF1, BCR, BDP1, BMP2K, BMPR1A, BRD10, BRD8, BRIP1, BSG, BTRC, CA8, CALU, CAP1, CARHSP1,
CAVIN1, CCDC12, CCDC14, CCDC91, CCNT2, CD320, CD44, CDC16, CDC73, CDCP1, CENPM, CENPP, CERS6, CERT1, CFAP161, CFH, CHD4, CHD6, CIP2A, CIZ1, CKAP5, CLIC4, CLINT1, CLIP1, CLIP2,
CMBL, CMC2, CNTRL, COMT, COP1, COPB1, COPG2, CPEB4, CPPED1, CREBRF, CTDSP1, CTNNAL1, CTSD, DCAF7, DCP2, DDI2, DDOST, DDX39B, DDX6, DENND5B, DEPDC4, DHCR7, DIAPH1, DIAPH3, DIDO1,
DLG1, DNAH14, DNAJC9, DNM2, DNMBP, DNTTIP2, DOCK2, DOCK8, DPEP2, DPF3, EDF1, EEF2, EEF2K, EIF3D, EIF3J, EIF3M, EIF4A2, EIF4E, ELAVL1, ELF2, ELP4, ENO1, ERBIN, ERCC2, ESYT1,
EXO1, FAM120B, FAM78A, FANCA, FANCI, FBXL12, FBXO42, FBXO9, FBXW2, FCHSD2, FER, FKBP14, FLNC, FNBP1, FYN, GAB2, GAPDH, GATAD2A, GATAD2B, GCC2, GFOD1, GFPT1, GIT2, GLO1, GLUL,
GNB1, GNPDA1, GOLIM4, GPATCH8, GPC3, GPC5, GPR107, GRB2, H2BC5, HBE1, HERC1, HERC4, HSDL2, HSP90AA1, HSP90AB1, HSPA9, HSPH1, HYCC1, IER3, IGF1, IGF2BP2, IGF2R, IKBKB, IKZF1, INPP4A,
INPP5B, IPO11, IQGAP1, ITPKA, JARID2, JMJD1C, KCMF1, KCNAB2, KCNK1, KDELR2, KDM2A, KDM6A, KEAP1, KIAA0232, KIAA0513, KIAA1958, KIDINS220, KIF13A, KIF13B, KIF2A, KMT2C, KTN1, LAMB1, LAMP2, LCOR,
LDB2, LIMD1, LIMK1, LIN52, LMNB2, LOC112694756, LONP1, LRCH3, LRP10, LRRC41, LYRM4, MACC1, MACROD1, MAML2, MAN1A1, MAP1B, MAP2K5, MAP3K20, MAP4, MAP4K3, MAP7D1, MAPK1, MAPK8, MAPKAP1, MBOAT7,
MCAM, MDN1, MECP2, MED12, MED15, MEIS2, METTL9, MFGE8, MGST3, MICU1, MIMS2, MLLT10, MLXIP, MLXIPL, MMS22L, MND1, MOB3A, MPG, MPP2, MRI1, MRPS23, MRTO4, MSL2, MTF2, MTHFR,
MTPN, MXD1, MYCBP2, MYO19, N4BP2L2, NAA16, NAA50, NAP1L4, NBAS, NCOA6, NDUFAF6, NEBL, NEDD4, NEK7, NETO2, NFATC2IP, NFE2L2, NFIA, NIPBL, NLK, NOL4L, NOL9, NPAT, NPEPPS, NR2F2,
NR3C1, NR6A1, NSUN4, NUCKS1, NUDT3, NUP153, NUP62CL, OLA1, OR2AT4, ORAI2, OS9, OSBPL5, OSBPL8, OSBPL9, P2RX1, P4HA1, PAFAH1B2, PANK3, PARP4, PCED1B, PDIA3, PDS5A, PEAK1, PFKP, PHACTR4,
PHF21A, PHIP, PI4KA, PIAS1, PIBF1, PICALM, PIGL, PIGN, PIP5K1B, PKM, PLD3, POLK, POLR2E, PPM1F, PPP1CA, PPP1R12B, PPP1R14C, PPP1R9B, PPP2R2A, PPP2R2D, PPP2R3C, PRAME, PRDX5, PRRC2B, PSMD12,
PSMD2, PSMD5, PSMF1, PTBP2, PTP4A2, PTPN11, PXDN, QSER1, RAB10, RAB1A, RAP1B, RAPGEF2, RARS1, RBM15, RBM33, RBMX, RC3H1, RDH11, RESF1, REST, RFX2, RNF216, RNF24, RNF38, ROCK2,
RPL11, RPL13A, RPL14, RPL23A, RPL3, RPL30, RPL5, RPLP0, RPLP1, RPRD2, RPS2, RRAD, RSF1, RSRP1, SAMD4A, SANBR, SART3, SEC31A, SERINC3, SERP1, SERPINB9, SESN2, SF3B1, SF3B3, SFPQ,
SFT2D2, SHCBP1, SIK3, SLA2, SLC20A1, SLC25A13, SLC35F5, SLC38A2, SLC3A2, SLC5A3, SLC7A6, SMARCC1, SMARCC2, SMYD3, SNRNP200, SORT1, SOX6, SPAG9, SPATS2, SPECC1, SPPL2B, SQSTM1, SRGAP2, SRGAP2C, SRPK2,
SSBP2, SSR2, STAU2, STK17B, STK38, STX2, SUFU, SUPT16H, SUPT3H, SUPT6H, SYNJ2, TACC1, TAF1D, TAOK3, TAPBP, TARS1, TBC1D5, TBCA, TBL1X, TEC, TFDP2, TFR2, TFRC, TGFB1, THAP12,
TJP1, TLN1, TMEM135, TMEM165, TMEM167A, TMEM184B, TMEM267, TNFAIP8, TNFRSF1B, TNIK, TOP1, TOP6BL, TOR1AIP2, TOR1B, TRAK1, TRAPPC11, TRIM33, TRIM56, TRMT11, TSC22D2, TTBK2, TUBA1B, TUBA1C, TUSC3, TXLNA,
UBC, UBE2D2, UBE3A, UBE4B, UBL4A, UBN1, UBR3, UNC13B, UPF2, USP20, USP48, USP6NL, USP8, UTRN, VEZT, VPS13A, VPS41, VPS8, VWDE, WAC, WARS2, WASF2, WBP11, WDR13, WDR62,
WDTC1, WNK1, XIAP, XPO5, YARS1, YIF1B, YWHAZ, ZBTB35, ZBTB43, ZCCHC7, ZMYM4, ZMYND8, ZNF195, ZNF207, ZNF367, ZNF440, ZNF445, ZNF609, ZNF778, ZNF782, ZNF791, ZNF804A, ZRANB1

Down-regulated or lower (497):
SYTL2, SLC30A9, CCT5, GRAMD1A, TTC7B, DPM1, NARS2, FRS2, MAP3K5, RBM25, LARP4B, ASCC1, FXN, NUSAP1, FBXO34, TNPO2, SEL1L, FAM13A, KAT6A, UBA3, IMMP1L, WDPCP, MCM4, AFG3L2, INSIG1,
CHCHD2, CDC42SE2, PTPRC, PDSS1, SHTN1, NLRP1, HELZ, NMNAT1, RPL7A, YTHDF3, NLN, CNST, MEIOB, ITFG2, TM2D1, TMEM117, FANCD2, RSRC1, ARID1A, IARS2, POLE, RFX7, CARM1, DDX50, LDLR,
TOX4, RDX, ISG20L2, TASP1, CSNK1D, ZZZ3, ARHGAP6, LONP2, BIN3, CCNF, MKI67, PHF14, WWC2, GOLT1A, FLVCR1, ZC3HC1, PRKRA, PKIB, GTF3C2, EZH1, CALR, RIPOR3, UBTF, NPLOC4, RAB18,
EPB41, LTBP1, ZCCHC8, NSMAF, SGMS1, KLHL22, PACSIN2, PLCL1, LRBA, NSD2, MRTFA, KIF4A, GATD1, AGFG1, NCKAP1, EPRS1, HSPB1, ZDHHC14, RAP1GDS1, MED27, PAPOLG, UBR4, MAP4K4, DSTYK, CEP70,
RANGAP1, LMBRD2, EEFSEC, PUM2, CDK17, CLASP2, HPCAL1, PHC3, RPF2, PCDH9, LCORL, MICAL3, IPO9, ZFPM2, WDR48, TAC4, GSPT1, PGRMC2, JAK1, ARHGAP12, KATNBL1, FBXL5, ADD1, MTX2, PTEN,
COX8A, NFATC3, USP3, NEK1, PRKCB, RICTOR, RELN, PRKCSH, UBE2K, IMMT, XRCC4, NSRP1, ANK1, ECD, PARK7, SRRM1, FAM117A, SF3A3, USP7, TMEM181, KDM4C, MRPS25, LCLAT1, PRMT3, HNRNPA1,
SERGEF, AEBP2, SIPA1L3, CTPS1, IGF2BP3, PTDSS2, SCFD2, MVD, PRNP, PLIN4, TPM3, NRIP1, HNRNPC, NASP, PPP1R21, SLC1A5, DLG5, STAT3, RHOT1, PRKAR2B, MMAB, MYO3B, PDE7A, RPL38, FBXL13,
PRDX2, PRR11, FAM13B, SCARB1, ACOD1, SEC63, MUSK, PAFAH1B1, DNA2, RABL6, AIFM1, MFSD8, ATXN7, STAT5B, TCERG1, SUMF2, TENM1, PPIB, RPTOR, SERBP1, GATA3, CENPE, SERF2, AGAP1, DIP2B,
UBE3D, TMEM164, CBR4, GRIPAP1, LTAP1, CAPNS1, TRIP12, AURKB, PARP1, SCLT1, SLC11A2, ABL1, SRPK1, COX5B, AIRIM, MSI2, DST, ANP32B, EXPH5, DYRK1A, PDZD8, KANSL1, HECTD1, ITGB5, CEP170,
SLC38A1, SSR4, MACO1, CDCA8, ITGB3BP, NUP205, VPS13B, DCHS2, SCAP, RPL19, VPS45, ITFG1, HNRNPA2B1, EIF4G3, CTCF, CLEC16A, PCBD2, DCUN1D1, AXIN1, HIBADH, LEPROT, VAPA, GALNT2, ASAP1, ARHGAP11A,
RAD51B, HECTD4, SETDB1, HDAC4, C2CD3, CHCHD3, CDC25C, PGPEP1, ANXA1, ANKRD13C, ARID2, RPL18, USO1, ACSL3, EP300, ESF1, ATAD3B, KIF18A, EIF3H, ARHGAP18, CYBRD1, UCK2, DNAJC11, GOLGA4, ITPRIP,
NALF1, MBOAT2, HBA1, VPS13D, HP1BP3, PDE4DIP, UQCC1, CAPZB, CDC14A, GATB, HNRNPD, SCAF4, TUFM, FBXW7, AGPAT3, CCT3, ATP13A2, ARL15, MON2, ACSS2, PRKCI, MTHFD1L, ZNF518A, RPS15, PPP6R2,
LTN1, ARHGAP21, STAT5A, GCLM, ZFR, ASH2L, RPS6KA5, SND1, TMC6, SLC25A37, XPO6, ELOF1, LMBR1, FANCC, UBE2G2, HBG2, KIF11, VPS72, TAB2, CCNY, NRDC, WDR26, ETF1, NSD1, VPS54,
S100PBP, NUP42, RNF169, MASTL, CLTC, CREB3L2, PSMA1, VIM, CEP350, LARP4, DDX46, GNL2, ITGA2B, METTL15, TPCN1, MSMO1, ACADM, HBS1L, PPME1, EXOC3L2, MAP4K5, EMID1, CDCA2, CALN1, ZNRF1,
RPS17, ATXN7L1, HBZ, L2HGDH, SFXN1, RPL36, NCOR1, TRAPPC9, WAPL, PSPH, HBA2, PPP3CB, PABPC1, TIMP1, KLHDC10, ATRX, STXBP5, NR2C2, PFN1, EYA3, PIAS2, ATF7IP2, PTPN7, PHKB, KIF14,
RABEPK, ELOVL6, TAF15, TANGO2, HSD17B11, TET2, BCL2L1, INO80, SH2B3, METAP1, P4HB, PHTF2, APLP2, AP2B1, DNAJC3, NOL10, NDUFA10, SH3D19, CRPPA, CSNK2A2, DENND1A, SLC35D4, NAT10, ARFGEF2, ESCO1,
KHDRBS1, CCDC88A, USP32, IQCB1, SEMA4B, TCF7L2, CCDC57, RPN1, ST6GAL1, TNRC18, RBL1, UNC13D, RYR1, SEH1L, LPIN2, MED14, USP15, ZKSCAN1, ARB2A, SLC6A6, ABCF2, RERE, ANAPC5, ACAP2, PRR14L,
KNL1, TNFRSF10A, SOS1, PHF20, KCTD20, DGCR2, HNRNPU, BRAF, TNPO3, ATAD2B, TAMM41, AVL9, GMDS, KPNA4, RPS8, VPS13C, ANK3, LDAH, SLC25A42, GOLGA2, ELOVL5, MLH1, PRKDC, PROSER3, HUWE1,
ZSWIM6, APRT, RAB28, CMSS1, SUGP2, AKR1C1, LEO1, ITSN2, SENP6, CD81, HSPA5, LMAN2L, ACSM3, MOB1B, RPL7L1, SAMSN1, CSE1L, UBR1, RAB11FIP1, PLEKHM2, RPL28, ERGIC1, SPTBN1, MCU, KNOP1,
CCAR1, XPO1, ALDH1A2, NCAM2, EIF4G1, TAF4B, EPS15, RPL37A, SMIM44, THEM4, FAF1, RPS6KC1, TSPAN14, MAGI3, TMEM63B, MFSD11, TBC1D23, DLGAP3, SMC4, ASPM, GALK2, TFPI
